STEEP1
Homo sapiens, CM4AI KOLF21J CRISPRi Gene Perturbation Atlas, Harmonizome

Up-regulated genes (240):
CRACDL, PABPC1L2A, C10orf105, CRIP1, VWA3A, AJM1, PAQR6, TBX15, KIF20B, CLEC19A, CCNA1, SERPINC1, RDH16, NLRP5, CRLF3, ICAM5, CAMP, LARGE2, PTK6, OPTC, ATP13A5, TSPAN1, ECE2, KCNMB1, F8A2,
ADAM29, SLC6A7, SMIM36, FCF1, PWWP3A, CACNG3, CIDEA, DIP2A, TGM6, TMEM31, SLC51B, KLK14, ANG, HMX1, CDO1, CD48, RCE1, U2AF1L4, CYP3A43, LATS1, RAB39A, GNG5B, ERVH48-1, IL2RA, CIB3,
SH2D7, TEX29, ANKRD2, TCOF1, RCC1, VCX3B, TMEM217, GPBP1L1, LGALS4, TAS2R5, ITGAL, JCHAIN, SAYSD1, CGGBP1, GPHB5, SPEF2, HIGD1C, NOL3, FOXA1, IL5RA, FAM216B, IFNL4, B3GNT8, MMP13, LCN12,
OR13G1, PPM1L, SHISA8, KRTDAP, DDX4, BPIFC, MSLN, ACSL5, TLR1, GPR179, GOLGA6C, SLC24A2, ASCL5, UNC45A, INCA1, CYLC1, DGKQ, BBC3, CLC, PRAM1, NCCRP1, TBPL2, PLA2G2C, PCDHB10, TEX12,
OR14A2, H2AC1, LARGE1, BAHCC1, CLEC4C, RORC, RBM46, MRPL53, ZNF831, NDFIP2, F11, NDUFAF4, ATP6AP1, KCNF1, TMEM86B, FADS6, HBM, CEP41, CLEC14A, SLC22A25, GLUD2, MISP, NUP214, OR4D9, CPZ,
RILP, PM20D2, OR56A3, RAD51AP2, BTBD16, TMEM100, ANXA2R, OSR2, GSDMA, SLC4A1AP, C22orf42, USP26, TMPRSS4, KLHL33, RBM20, SLC25A45, MLC1, BMP2K, CLDN5, NLRC5, CPLX1, XPNPEP2, FBXO41, GGT5, RPL27A,
ZBTB42, SLC6A2, SLC6A20, ASIC4, NBDY, IL1R1, A1CF, TOMM20L, TOMM22, PGC, ZAR1, OIT3, SLC26A9, CASS4, CAPN9, A3GALT2, CCDC158, LRRD1, H2AC19, MYEOV, SEZ6L, MMP20, RAG2, COL15A1, LMNB2,
AOC1, TPTE, PDZRN4, LOC124905976, C7orf57, GOLGA6B, PLGLB2, TCEAL5, OR2J2, GAD1, SI, CTU2, CPM, PRRT1B, ZNRF1, LY6G6D, FAM153A, PRSS41, ROPN1L, AXL, MYBPC3, MEIOB, MYO9B, MUC22, POU2AF1,
TMPRSS3, STARD6, STAP1, PTP4A1, KCNA2, TSKS, BTN3A3, CPLANE2, FAM181B, THEM5, TLDC2, PTGFR, SRL, VWC2L, LRRIQ3, MINAR2, UCN, PRPH, SGCA, H3C3, RAB6D, NTRK1, NLRP6, EBF2, PARVG,
RADX, CENPF, SPNS2, TEX36, C1GALT1C1L, GALR3, NAPSA, SMLR1, SHISA3, GPRASP3, ENTPD2, KCNJ15, DCST1, MANSC4, ARMH2
